CPC019 VCAP 6H-BRD-K65404805-10.0
Homo sapiens, Enrichr library LINCS L1000 Chem Pert

Set type: genes differentially expressed after treatment with a drug or compound
Resource: https://clue.io/

Up-regulated or higher (39):
- ALDH6A1 (aldehyde dehydrogenase 6 family member A1)
- ALPK1 (alpha kinase 1)
- ANXA2P2 (annexin A2 pseudogene 2)
- APOE (apolipoprotein E)
- APRT (adenine phosphoribosyltransferase)
- ARHGAP33 (Rho GTPase activating protein 33)
- ARL3 (ARF like GTPase 3)
- ATN1 (atrophin 1)
- ATP6V0E1 (ATPase H+ transporting V0 subunit e1)
- ATRAID (all-trans retinoic acid induced differentiation factor)
- C2orf72 (chromosome 2 open reading frame 72)
- C5 (complement C5)
- CA14 (carbonic anhydrase 14)
- CCDC33 (coiled-coil domain containing 33)
- CCDC40 (coiled-coil domain 40 molecular ruler complex subunit)
- CD80 (CD80 molecule)
- CEP85 (centrosomal protein 85)
- CLEC4A (C-type lectin domain family 4 member A)
- CRYZ (crystallin zeta)
- DNAH3 (dynein axonemal heavy chain 3)
- EPHB1 (EPH receptor B1)
- FUBP1 (far upstream element binding protein 1)
- GAPDH (glyceraldehyde-3-phosphate dehydrogenase)
- GPER1 (G protein-coupled estrogen receptor 1)
- GRM5 (glutamate metabotropic receptor 5)
- GYS1 (glycogen synthase 1)
- HBB (hemoglobin subunit beta)
- IL13RA1 (interleukin 13 receptor subunit alpha 1)
- IPO9 (importin 9)
- KLHL23 (kelch like family member 23)
- KNG1 (kininogen 1)
- LYRM1 (LYR motif containing 1)
- NOTCH1 (notch receptor 1)
- ODAD2 (outer dynein arm docking complex subunit 2)
- RNMT (RNA guanine-7 methyltransferase)
- SKIC2 (SKI2 subunit of superkiller complex)
- SORBS3 (sorbin and SH3 domain containing 3)
- SPAG7 (sperm associated antigen 7)
- TNFRSF11B (TNF receptor superfamily member 11b)

Down-regulated or lower (7):
ANK1, BEX4, CALU, COL16A1, LHX1, RFX5, SESN1
